Organism: Homo sapiens
Source: BioGRID ORCS
Library: CRISPRn Targeted library (Berger, 2021) (CRISPRn, knockout, Cas9)
Format: Pool, positive and negative selection
Genes scored: 1292
Analysis: MaGeCK
Hit criterion: Score.1 (Log2FC) < -0.5 AND Score.2 (Log10 (p-value)) > 1.3 OR Score.1 (Log2FC) > 0.5 AND Score.2 (Log10 (p-value)) > 1.3
Study: Vichas A (2021), PMID 34373451

Hits (358):
RIT1 HSPA5 RPS28 RPL37A RPS20 RSL24D1 RPS15 RPS8 RPL34 U2AF1 UBA1 RPL35A TUBG1 RPL18 GPN2 RPS6 BUB3 SMU1 U2AF2 SNRPD1 SNRPD3 SNRPF PGD GINS2 SNRPD2
PSMA6 RAD51 RUVBL1 MTREX PSMB4 DDX21 EEF1A1 SS18L2 RPA2 ATP6V0C POLR3A RAN LTO1 RPS19 EIF4A3 RPL6 POLR1B RRM2 ANAPC11 RPL8 ATP2A2 RRM1 RPL27 DHFR FAU
RPL19 CDK1 HSPE1 SNU13 VPS25 RPL28 PSMB5 HMGCS1 PLK1 ETF1 AIRIM RPL10A RPL27A EIF4E RPL31 SF3B5 RPS17 LRR1 XPO1 RPL26 RPS13 RPS9 TUBB RPL18A RPL15
PSMD14 ADSL SEC13 KIF23 HARS1 GART RPS15A NUP85 CDC23 RPS18 SNRPG TRIAP1 TRNT1 RBM22 DAD1 PSMA7 DHX15 PWP2 KARS1 RPL10 KPNB1 SRSF1 TRMT112 SPC24 QARS1
POLR2J3 MYC IARS1 GRPEL1 PRPF19 RPLP0 PRMT1 PSMB1 PSMB3 RPS27 YRDC RPL17 TIMM10 WDR12 MFAP1 PSMD6 RPS23 MARS1 RPS11 RPS14 DPH3 PRPF38B CKAP5 ERH WDR74
PSMB7 TANGO6 PCNA RPL23A SOD1 EEF2 PDCD11 ELL CDK9 PAK1IP1 PSMD3 ERCC2 MOCS3 POLR2J CENPM RPL13A RBM8A RPL23 SNRPE RPS29 PSMA2 RPL7 DHPS BUD31 RPL4
SAE1 PHF5A POLR2A RPS5 HSPD1 PAICS EIF4A1 LSM6 PPP6C PSMD12 RPAP1 UMPS CDK7 MCM3 BUB1B RPL5 RPA1 KIF18A PSMA3 RPL39 PPP4C POP5 LSM2 PTPN11 RPL30
SCAP RPS3A RPL11 NAPA RPSA CDIPT AURKA ISY1-RAB43 PGM3 ATP6V1G1 POLD1 RPS4X BCS1L UTP15 DHX9 DNA2 PGGT1B RPS24 MAT2A RPL32 IPO11 RPL9 GINS4 MAD2L1 RPA3
SF3B4 PSMB2 RPLP2 CLP1 GINS1 WDR77 PSMA4 EXOSC5 PAFAH1B1 RPL13 CSNK1A1 ALG2 TOP2A ZNHIT2 RPL36 NOP56 POLR2K PSMC4 ARF6 RPL24 SDAD1 CHMP2A EXOSC2 SKA2 PPP1CB
AURKB NUBP1 HSD17B10 DTL XRN2 RPL38 CCT5 CSE1L TIMM9 LYRM4 PHAX POLD2 CENPW RPL12 POLR2D GPN1 INTS10 PSMA5 TINF2 YARS2 RBBP4 TPI1 NCBP1 SPC25 RBM25
SMC1A SNAPC3 CDC20 DDX3X PSMD4 RPS16 CHMP4B BIRC5 NUF2 PCID2 AQR RPS2 ARF4 PPIAL4F DIS3 PSMC2 MCM7 CDC37 TRPM7 URM1 FDXR PRMT5 WDR55 NDC80 PSMC1
RAE1 MMS19 POLR3F GFPT1 ATP1A1 PPP1R11 PSMD13 PRIM1 EXOSC7 NUP88 ORC4 ELP3 MOB4 TAMM41 COA6 PSMD11 CPSF2 GRB2 CCT2 CCND1 MED14 MCM4 MCM6 DDX18 WDR75
SNRPA1 TXN DKC1 CDK4 NUBP2 DHX8 EXOSC6 HCFC1 HYPK NUP62 CYB5A RPN2 MAGOH SRSF7 GNPNAT1 SNRNP70 PSMC6 USP9X RPL19P9 AVP E2F2 ADD1 PTTG1 OFD1 APP
IL18 CDKN1B GALC RASSF5 EBP SQSTM1 YWHAG PDGFRB GSN HMGB2 CASP1 PIK3CA_E545K_noCDNA CNOT8 BCR CNOT7 PPP2R1B ANGPTL2 COP1 DCP2 BID SEC23IP PRY RNF7 PTPN3 SEC23B
TAOK1 SPTAN1 SPRED2 ESRP1 CSK CAB39 PTEN NF2

Screen: Increased/decreased sensitivity to drug in a RIT1M90I mutant background in PC-9, Mutation: RIT1 (ETG6016) M90I| erlotinib 40.0 nM
Secondary screen to confirm results of genome-wide primary screen|Genes with a significant negative CRISPR score confer decreased growth in the presence of erlotinib in a RIT1 mutant background upon KO , genes with a positive CRISPR score confer increased growth in the presence of erlotinib in a RIT1 mutant background upon KO
Cells: PC-9 (Lung Adenocarcinoma Cell Line)
Setup: Drug Exposure, 12 Doublings, Mutation: RIT1 (ETG6016) M90I| erlotinib 40.0 nM
Phenotype: response to chemicals
